# MGS752 Murine age12wk heart osmotic minipump angiotensin2 treated v sham E-TIGR-121

Organism: Mus musculus
Source: Enrichr library SysMyo Muscle Gene Sets
Set type: genes differentially expressed in disease samples or models against controls
Resource: http://sys-myo.rhcloud.com/

Down-regulated or lower (128):
- 2310010J17Rik (RIKEN cDNA 2310010J17 gene)
- 2310040G07Rik (RIKEN cDNA 2310040G07 gene)
- 2810002D19Rik (RIKEN cDNA 2810002D19 gene)
- 4632427E13Rik (RIKEN cDNA 4632427E13 gene)
- 5730455P16Rik (RIKEN cDNA 5730455P16 gene)
- 6430590A07Rik (RIKEN cDNA 6430590A07 gene)
- 9030612E09Rik (RIKEN cDNA 9030612E09 gene)
- A430046D13Rik (Riken cDNA A430046D13 gene)
- Acsl6 (acyl-CoA synthetase long-chain family member 6)
- Akap9 (A kinase anchor protein 9)
- Aldob (aldolase B, fructose-bisphosphate)
- Amy1 (amylase 1, salivary)
- Ano4 (anoctamin 4)
- Aox1 (aldehyde oxidase 1)
- Aph1a (aph1 homolog A, gamma secretase subunit)
- Aph1b (aph1 homolog B, gamma secretase subunit)
- Arfgef1 (ARF guanine nucleotide exchange factor 1)
- Arhgap5 (Rho GTPase activating protein 5)
- Atosa (atos homolog A)
- Atrx (ATRX, chromatin remodeler)
- Bcl2l11 (BCL2 like 11)
- Bmp2 (bone morphogenetic protein 2)
- Btbd3 (BTB domain containing 3)
- Camk2n1 (calcium/calmodulin-dependent protein kinase II inhibitor 1)
- Cc2d2a (coiled-coil and C2 domain containing 2A)
- Cd99l2 (CD99 antigen-like 2)
- Cdkn1c (cyclin dependent kinase inhibitor 1C)
- Cmtm8 (CKLF-like MARVEL transmembrane domain containing 8)
- Cpeb3 (cytoplasmic polyadenylation element binding protein 3)
- Creg1 (cellular repressor of E1A-stimulated genes 1)
- Crim1 (cysteine rich transmembrane BMP regulator 1)
- Ctcf (CCCTC-binding factor)
- Cth (cystathionine gamma lyase)
- Dcaf12l1 (DDB1 and CUL4 associated factor 12-like 1)
- Ddx6 (DEAD-box helicase 6)
- Dhdh (dihydrodiol dehydrogenase)
- Dhtkd1 (dehydrogenase E1 and transketolase domain containing 1)
- Dnajc28 (DnaJ heat shock protein family (Hsp40) member C28)
- Drc8 (dynein regulatory complex subunit 8)
- Ebf1 (early B cell factor 1)
- Enpp2 (ectonucleotide pyrophosphatase/phosphodiesterase 2)
- Enpp4 (ectonucleotide pyrophosphatase/phosphodiesterase 4)
- Hlf (HLF transcription factor, PAR bZIP family)
- Epha4 (Eph receptor A4)
- Fah (fumarylacetoacetate hydrolase)
- Fbxo32 (F-box protein 32)
- Fktn (fukutin)
- Fmo2 (flavin containing monooxygenase 2)
- Gadd45a (growth arrest and DNA-damage-inducible 45 alpha)
- Gbp7 (guanylate binding protein 7)
- Gmnn (geminin)
- Gpt2 (glutamic pyruvate transaminase (alanine aminotransferase) 2)
- H2bc21 (H2B clustered histone 21)
- Hectd1 (HECT domain E3 ubiquitin protein ligase 1)
- Hmgn5 (high-mobility group nucleosome binding domain 5)
- Hsd11b1 (hydroxysteroid 11-beta dehydrogenase 1)
- Hsp90b1 (heat shock protein 90, beta (Grp94), member 1)
- Hspa5 (heat shock protein family A (Hsp70) member 5)
- Ift81 (intraflagellar transport 81)
- Iigp1 (interferon inducible GTPase 1)
- Inmt (indolethylamine N-methyltransferase)
- Kcnd2 (potassium voltage-gated channel, Shal-related family, member 2)
- Kcnj3 (potassium inwardly-rectifying channel, subfamily J, member 3)
- Kcnv2 (potassium channel, subfamily V, member 2)
- Klhdc1 (kelch domain containing 1)
- Magt1 (magnesium transporter 1)
- Malat1 (metastasis associated lung adenocarcinoma transcript 1 (non-coding RNA))
- Maob (monoamine oxidase B)
- Mbip (MAP3K12 binding inhibitory protein 1)
- Mef2a (myocyte enhancer factor 2A)
- Meis2 (Meis homeobox 2)
- Mfap1a (microfibrillar-associated protein 1A)
- Mrps31 (mitochondrial ribosomal protein S31)
- Mylk3 (myosin light chain kinase 3)
- N4bp2 (NEDD4 binding protein 2)
- Nbeal1 (neurobeachin like 1)
- Ndufa12 (NADH:ubiquinone oxidoreductase subunit A12)
- Ndufb3 (NADH:ubiquinone oxidoreductase subunit B3)
- Neo1 (neogenin)
- Nlk (nemo like kinase)
- Pank1 (pantothenate kinase 1)
- Pdpr (pyruvate dehydrogenase phosphatase regulatory subunit)
- Pdzrn4 (PDZ domain containing RING finger 4)
- Pggt1b (protein geranylgeranyltransferase type I, beta subunit)
- Pik3r1 (phosphoinositide-3-kinase regulatory subunit 1)
- Pkd2l2 (polycystic kidney disease 2-like 2)
- Pla2g5 (phospholipase A2, group V)
- Plaa (phospholipase A2, activating protein)
- Ppargc1a (peroxisome proliferative activated receptor, gamma, coactivator 1 alpha)
- Ppig (peptidyl-prolyl isomerase G (cyclophilin G))
- Ppip5k2 (diphosphoinositol pentakisphosphate kinase 2)
- Prdx1 (peroxiredoxin 1)
- Prpf39 (pre-mRNA processing factor 39)
- Psmd7 (proteasome (prosome, macropain) 26S subunit, non-ATPase, 7)
- Ptp4a2 (protein tyrosine phosphatase 4a2)
- Rab3gap1 (RAB3 GTPase activating protein subunit 1)
- Rbfox1 (RNA binding protein, fox-1 homolog (C. elegans) 1)
- Retnla (resistin like alpha)
- Rgs2 (regulator of G-protein signaling 2)
- Rmdn2 (regulator of microtubule dynamics 2)
- Rnf145 (ring finger protein 145)
- Rsf1 (remodeling and spacing factor 1)
- Sbno1 (strawberry notch 1)
- Scara5 (scavenger receptor class A, member 5)
- Scn4b (sodium channel, type IV, beta)
- Selenbp1 (selenium binding protein 1)
- Senp7 (SUMO1/sentrin specific peptidase 7)
- Sfxn2 (sideroflexin 2)
- Sh3rf2 (SH3 domain containing ring finger 2)
- Rfc1 (replication factor C (activator 1) 1)
- Slc26a2 (solute carrier family 26 (sulfate transporter), member 2)
- Slc7a1 (solute carrier family 7 (cationic amino acid transporter, y+ system), member 1)
- Snrnp48 (small nuclear ribonucleoprotein 48 (U11/U12))
- Sp4 (trans-acting transcription factor 4)
- Suz12 (SUZ12 polycomb repressive complex 2 subunit)
- Tanc1 (tetratricopeptide repeat, ankyrin repeat and coiled-coil containing 1)
- Tbc1d4 (TBC1 domain family, member 4)
- Tet1 (tet methylcytosine dioxygenase 1)
- Thoc2 (THO complex 2)
- Thrsp (thyroid hormone responsive)
- Tmt1a (thiol methyltransferase 1A1)
- Ubxn2a (UBX domain protein 2A)
- Vldlr (very low density lipoprotein receptor)
- Vps54 (VPS54 GARP complex subunit)
- Zc3h13 (zinc finger CCCH type containing 13)
- Zfp280d (zinc finger protein 280D)
- Zfp292 (zinc finger protein 292)
- Zmynd11 (zinc finger, MYND domain containing 11)

Study: E-TIGR-121
